Organism: Homo sapiens
Source: Harmonizome dataset CMAP Signatures of Differentially Expressed Genes for Small Molecules
Set type: small molecule perturbation
Association: gene-small molecule associations by differential expression of gene following small molecule perturbation
Measurement: gene expression by microarray

Increased expression (99):
- ACRV1 (acrosomal vesicle protein 1)
- AIF1 (allograft inflammatory factor 1)
- AMELY (amelogenin Y-linked)
- ATF6B (activating transcription factor 6 beta)
- ATP10B (ATPase phospholipid transporting 10B (putative))
- AVL9 (AVL9 cell migration associated)
- C22orf46P (chromosome 22 open reading frame 46, pseudogene)
- CA11 (carbonic anhydrase 11 (inactive))
- CCNG2 (cyclin G2)
- CCNO (cyclin O)
- CD40 (CD40 molecule)
- CD70 (CD70 molecule)
- CDKN1C (cyclin dependent kinase inhibitor 1C)
- CEACAM4 (CEA cell adhesion molecule 4)
- CEACAM5 (CEA cell adhesion molecule 5)
- CLCN7 (Cl-/H+ antiporter 7)
- COL1A1 (collagen type I alpha 1 chain)
- CSF1R (colony stimulating factor 1 receptor)
- CTNS (cystinosin, lysosomal cystine transporter)
- CYP3A4 (cytochrome P450 family 3 subfamily A member 4)
- DLG3 (discs large MAGUK scaffold protein 3)
- DNAJB5 (DnaJ heat shock protein family (Hsp40) member B5)
- DNAJC4 (DnaJ heat shock protein family (Hsp40) member C4)
- EGFR (epidermal growth factor receptor)
- FBXW10B (F-box and WD repeat domain containing 10B)
- FRMPD4 (FERM and PDZ domain containing 4)
- FSCN3 (fascin actin-bundling protein 3)
- FZR1 (fizzy and cell division cycle 20 related 1)
- GEMIN8 (gem nuclear organelle associated protein 8)
- GLRA1 (glycine receptor alpha 1)
- HCN2 (hyperpolarization activated cyclic nucleotide gated potassium and sodium channel 2)
- HDAC5 (histone deacetylase 5)
- HEXIM1 (HEXIM P-TEFb complex subunit 1)
- HFE (homeostatic iron regulator)
- HOXC8 (homeobox C8)
- HSPB6 (heat shock protein family B (small) member 6)
- HTR1B (5-hydroxytryptamine receptor 1B)
- INTS15 (integrator complex subunit 15)
- KCNS1 (potassium voltage-gated channel modifier subfamily S member 1)
- KDM4D (lysine demethylase 4D)
- KHK (ketohexokinase)
- KLHL24 (kelch like family member 24)
- LAT2 (linker for activation of T cells family member 2)
- LIME1 (Lck interacting transmembrane adaptor 1)
- LMO7 (LIM domain 7)
- LOC81691
- LRP6 (LDL receptor related protein 6)
- LRRC1 (leucine rich repeat containing 1)
- MAGEA10 (MAGE family member A10)
- MANBA (mannosidase beta)
- MAPRE3 (microtubule associated protein RP/EB family member 3)
- MED18 (mediator complex subunit 18)
- MFAP3L (microfibril associated protein 3 like)
- MYH14 (myosin heavy chain 14)
- NFATC4 (nuclear factor of activated T cells 4)
- NPAS2 (neuronal PAS domain protein 2)
- P2RY6 (pyrimidinergic receptor P2Y6)
- PACRG (parkin coregulated)
- PAFAH2 (platelet activating factor acetylhydrolase 2)
- PATJ (PATJ crumbs cell polarity complex component)
- PCDHGB6 (protocadherin gamma subfamily B, 6)
- PCOLCE (procollagen C-endopeptidase enhancer)
- PER3 (period circadian regulator 3)
- PHEX (phosphate regulating endopeptidase X-linked)
- PIK3R2 (phosphoinositide-3-kinase regulatory subunit 2)
- PLAAT2 (phospholipase A and acyltransferase 2)
- PLCD1 (phospholipase C delta 1)
- PRKAR1B (protein kinase cAMP-dependent type I regulatory subunit beta)
- PRKG1 (protein kinase cGMP-dependent 1)
- PSEN2 (presenilin 2)
- PTK7 (protein tyrosine kinase 7 (inactive))
- RAD23B (RAD23 nucleotide excision repair protein B)
- RAD50 (RAD50 double strand break repair protein)
- RASGRP2 (RAS guanyl releasing protein 2)
- RHOBTB3 (Rho related BTB domain containing 3)
- RUSF1 (RUS family member 1)
- SERPINB13 (serpin family B member 13)
- SFTPB (surfactant protein B)
- SLC16A6 (solute carrier family 16 member 6)
- SMAD5-AS1 (SMAD5 antisense RNA 1)
- SPTBN1 (spectrin beta, non-erythrocytic 1)
- SYNGR3 (synaptogyrin 3)
- TBC1D30 (TBC1 domain family member 30)
- TDRKH (tudor and KH domain containing)
- TENM1 (teneurin transmembrane protein 1)
- TIMM50 (translocase of inner mitochondrial membrane 50)
- TLE4 (TLE family member 4, transcriptional corepressor)
- TPP1 (tripeptidyl peptidase 1)
- TRD (T cell receptor delta locus)
- TTC38 (tetratricopeptide repeat domain 38)
- TTC9 (tetratricopeptide repeat domain 9)
- TUBA4B (tubulin alpha 4b)
- UBXN1 (UBX domain protein 1)
- UPK3B (uroplakin 3B)
- USP5 (ubiquitin specific peptidase 5)
- VAC14 (VAC14 component of PIKFYVE complex)
- WDR62 (WD repeat domain 62)
- WHRN (whirlin)
- ZFP36L2 (ZFP36 like 2 zinc finger CCCH-type)

Decreased expression (97):
- RBM41 (RNA binding motif protein 41)
- DCLRE1A (DNA cross-link repair 1A)
- OAS3 (2'-5'-oligoadenylate synthetase 3)
- MACF1 (microtubule actin crosslinking factor 1)
- SOD3 (superoxide dismutase 3)
- RBBP5 (RB binding protein 5, histone lysine methyltransferase complex subunit)
- TAGLN3 (transgelin 3)
- MRNIP (MRN complex interacting protein)
- H2BC10 (H2B clustered histone 10)
- NOC2L (NOC2 like nucleolar associated transcriptional repressor)
- URB2 (URB2 ribosome biogenesis homolog)
- TRDMT1 (tRNA aspartic acid methyltransferase 1)
- LYL1 (LYL1 basic helix-loop-helix family member)
- ZNF250 (zinc finger protein 250)
- TUT1 (terminal uridylyl transferase 1, U6 snRNA-specific)
- TSKU (tsukushi, small leucine rich proteoglycan)
- CDADC1 (cytidine and dCMP deaminase domain containing 1)
- TRPM2 (transient receptor potential cation channel subfamily M member 2)
- MMS19 (MMS19 cytosolic iron-sulfur assembly component)
- ZNF10 (zinc finger protein 10)
- CYP20A1 (cytochrome P450 family 20 subfamily A member 1)
- PSME3IP1 (proteasome activator subunit 3 interacting protein 1)
- BAHD1 (bromo adjacent homology domain containing 1)
- EMSY (EMSY transcriptional repressor, BRCA2 interacting)
- TEX2 (testis expressed 2)
- POLE (DNA polymerase epsilon, catalytic subunit)
- ENTPD5 (ectonucleoside triphosphate diphosphohydrolase 5)
- SHPK (sedoheptulokinase)
- LRRC37A3 (leucine rich repeat containing 37 member A3)
- ZDHHC14 (zDHHC palmitoyltransferase 14)
- TRAF5 (TNF receptor associated factor 5)
- BEX1 (brain expressed X-linked 1)
- UBQLN4 (ubiquilin 4)
- KCNMB3 (potassium calcium-activated channel subfamily M regulatory beta subunit 3)
- FAAP100 (FA core complex associated protein 100)
- ZNF668 (zinc finger protein 668)
- CCDC106 (coiled-coil domain containing 106)
- ZFYVE16 (zinc finger FYVE-type containing 16)
- ZBTB48 (zinc finger and BTB domain containing 48)
- ZMYM1 (zinc finger MYM-type containing 1)
- STX5 (syntaxin 5)
- PISD (phosphatidylserine decarboxylase)
- OR7E47P (olfactory receptor family 7 subfamily E member 47 pseudogene)
- SPAG4 (sperm associated antigen 4)
- IFNA14 (interferon alpha 14)
- PTBP2 (polypyrimidine tract binding protein 2)
- ANKRD13C-DT (ANKRD13C divergent transcript)
- PAK6 (p21 (RAC1) activated kinase 6)
- SH3BGR (SH3 domain binding glutamate rich protein)
- KLHL3 (kelch like family member 3)
- SLC12A9 (solute carrier family 12 member 9)
- NOTCH1 (notch receptor 1)
- PLEKHO2 (pleckstrin homology domain containing O2)
- PECR (peroxisomal trans-2-enoyl-CoA reductase)
- RBL1 (RB transcriptional corepressor like 1)
- ABHD18 (abhydrolase domain containing 18)
- GLT8D2 (glycosyltransferase 8 domain containing 2)
- DFFB (DNA fragmentation factor subunit beta)
- METTL8 (methyltransferase 8, tRNA N3-cytidine)
- STAG3L4 (STAG3 cohesin complex component like 4 (pseudogene))
- NUBP2 (NUBP iron-sulfur cluster assembly factor 2, cytosolic)
- HIVEP1 (HIVEP zinc finger 1)
- SYNE2 (spectrin repeat containing nuclear envelope protein 2)
- RPL10L (ribosomal protein L10 like)
- P2RX5 (purinergic receptor P2X 5)
- EVPL (envoplakin)
- PIM2 (Pim-2 proto-oncogene, serine/threonine kinase)
- FBXO3 (F-box protein 3)
- CYP27B1 (cytochrome P450 family 27 subfamily B member 1)
- DPY19L2P2 (DPY19L2 pseudogene 2)
- SERTAD3 (SERTA domain containing 3)
- TCTN1 (tectonic family member 1)
- TNKS2 (tankyrase 2)
- CLK1 (CDC like kinase 1)
- PRMT7 (protein arginine methyltransferase 7)
- PPAN (peter pan homolog)
- RHBDF2 (rhomboid 5 homolog 2)
- CCZ1B (CCZ1B vacuolar protein trafficking and biogenesis associated)
- MBTD1 (mbt domain containing 1)
- ZNF804A (zinc finger protein 804A)
- PTPN6 (protein tyrosine phosphatase non-receptor type 6)
- SLC3A1 (solute carrier family 3 member 1)
- GNL2 (G protein nucleolar 2)
- ZNF107 (zinc finger protein 107)
- SNX16 (sorting nexin 16)
- CRISPLD2 (cysteine rich secretory protein LCCL domain containing 2)
- ZBTB10 (zinc finger and BTB domain containing 10)
- CALML4 (calmodulin like 4)
- ZC3H3 (zinc finger CCCH-type containing 3)
- SNHG3 (small nucleolar RNA host gene 3)
- FGF13 (fibroblast growth factor 13)
- RPL39L (ribosomal protein L39 like)
- HOXA1 (homeobox A1)
- KRT75 (keratin 75)
- LYPD3 (LY6/PLAUR domain containing 3)
- SMG9 (SMG9 nonsense mediated mRNA decay factor)
- UROS (uroporphyrinogen III synthase)

Gene list: abamectin-5864
